Gene list: CPC014 PHH 24H-ei-346-10.0
Species: Homo sapiens
Database: Enrichr library LINCS L1000 Chem Pert
Set type: genes differentially expressed after treatment with a drug or compound
Resource: https://clue.io/

Up-regulated or higher (28):
- ACVR1B (activin A receptor type 1B)
- ADCY2 (adenylate cyclase 2)
- ARID1A (AT-rich interaction domain 1A)
- BOP1 (BOP1 ribosomal biogenesis factor)
- BTC (betacellulin)
- BUB1 (BUB1 mitotic checkpoint serine/threonine kinase)
- C5 (complement C5)
- CFP (complement factor properdin)
- CLPP (caseinolytic mitochondrial matrix peptidase proteolytic subunit)
- CYLD (CYLD lysine 63 deubiquitinase)
- DAG1 (dystroglycan 1)
- DCTN5 (dynactin subunit 5)
- ESS2 (ess-2 spliceosome associated protein)
- FBLN1 (fibulin 1)
- FDFT1 (farnesyl-diphosphate farnesyltransferase 1)
- GAA (alpha glucosidase)
- GATD3 (glutamine amidotransferase class 1 domain containing 3)
- HHLA1 (HHLA1 neighbor of OC90)
- HPRT1 (hypoxanthine phosphoribosyltransferase 1)
- HRC (histidine rich calcium binding protein)
- HSBP1 (heat shock factor binding protein 1)
- ICAM1 (intercellular adhesion molecule 1)
- KLHDC2 (kelch domain containing 2)
- KLHL21 (kelch like family member 21)
- POLE2 (DNA polymerase epsilon 2, accessory subunit)
- PRUNE2 (prune homolog 2 with BCH domain)
- TEFM (transcription elongation factor, mitochondrial)
- TIGAR (TP53 induced glycolysis regulatory phosphatase)

Down-regulated or lower (53):
ACOT7, ALPG, ANKRD12, ANXA11, APBB2, APEH, APOE, ATP2A3, ATP9A, B3GALT1, B3GNT3, BAD, BNC2, C11orf58, C19orf53, CASKIN2, CD59, CD81, CD8B, CDK1, CEP97, CFAP68, CLN3, CRISP3, CRK,
CTSE, DIMT1, DRD1, EP300, ERGIC3, FAM184A, FXYD7, GYG2, HDGFL3, INO80B, IREB2, JMJD7, MOG, NSUN5P1, P2RY13, P2RY14, PEA15, PKLR, PNMA2, PPP1R14B, RPL39L, SASH3, SOX11, USP14, WNT7A,
WSB1, ZNF329, ZNF821
